CPC014 MCF7 24H-bl-009-10.0
Homo sapiens, Enrichr library LINCS L1000 Chem Pert

Set type: genes differentially expressed after treatment with a drug or compound
Resource: https://clue.io/

Up-regulated or higher (76):
ABI2 ADGRE5 AKAP13 ALDH4A1 ALG12 ANGPT2 AOX1 APOBEC3A ARID4B ATN1 BTN3A3 C1orf54 CAPN10 CEP164 CNOT6 COMMD8 CYP1A2 DTNA EAF2 EBP EI24 ETV2 EXD3 FERMT2 FRS2
GGCX GOLGA2 GPER1 GUF1 GYG2 H2BC8 HACL2 HAVCR1 HCCS HDGFL3 HTR3A HTR5A HUS1 IL17RB INF2 ITGB1BP1 KCNK5 KRT31 LHCGR LMX1B MVB12B NPEPL1 NPHP4 NPRL3 NRG1
NRIP3 NUDT2 NVL PLPBP PPFIBP2 PPIA PPM1B PPP1R17 PRG4 PRNP PROS1 PRPF18 PRR14 PRY PTMA RASGRP2 REEP4 RPA1 RREB1 SMNDC1 SYK SYNRG TAF5L TNFAIP8 ULK2
VPS26C

Down-regulated or lower (143):
ABCD1, ABCF3, ABHD2, ABRAXAS2, ACOT13, ACTB, ADCY1, ADCY10, ALOX12, ALOX12B, ALOX15B, AMBRA1, APC2, ARHGAP25, ARHGAP26, ARIH2, ARL1, ARSB, ASB1, ASB8, ASGR2, ATP5MJ, ATP6V0A1, ATP6V1D, ATRN,
BAD, BATF, BZW1, C6orf62, CACNA2D1, CADM4, CAT, CCDC33, CCL18, CD55, CD86, CDC123, CDC14A, CDH18, CDK2, CDKL5, CELA2B, CENPA, CEP135, CES3, CHD3, CHMP6, CIC, CIITA, CIZ1,
CLTA, CNOT4, CPNE3, CREBL2, DAXX, DCPS, DDX6, DEGS1, DENND6B, DHX34, DNAJC1, DNAJC4, DNAJC9, DSCR4, DUSP3, DUSP4, DYNLL1, DYRK1B, EED, ELF5, ELMO1, ESRRA, ESS2, EXT2, FERMT2,
FGFR1, FGFR4, FKBP15, FKBP4, FLJ11292, FRAT1, FRAT2, FXYD3, GFI1B, GGTLC2, GIP, GMIP, GNPDA1, GPR176, GPX7, GRIN2C, GTF2A1, GUCY1A2, H2AC11, H2AZ2, H2BC9, HAGH, HFE, HLA-DRB6, HNRNPL,
HROB, HYOU1, IARS2, IL1B, INPP1, JMJD6, KIF14, LAGE3, LDAH, MICALL1, MYL9, NIBAN1, NOP14-AS1, NTRK2, NUSAP1, OXCT1, PARP2, PTGER4, PTPRC, RIGI, RPN1, RPS6, RRP8, SACK1E, SMC3,
SNCA, ST3GAL5, STAT5B, TFDP1, TIMM17B, TNIP1, TOR1A, WASHC3, ZC2HC1C, ZDHHC6, ZNF783, ZNF79, ZNHIT2, ZNHIT6, ZSCAN12, ZSCAN16, ZSCAN2, ZYX
